# IKBKB CPC006 PC3 24H:BRD-K74305673-001-01-3:10

Organism: Homo sapiens
Source: KEA3, L1000FWD kinase drug targets library
Content: genes that change under drugs that target the kinase (L1000)

Genes (469):
AARS1, ABCB6, ABCC3, ABHD2, ACADVL, ACOT13, ACOX1, ADA, ADAMTS1, ADGRG6, ADH1B, AHNAK2, AK1, AK4, AKR1C1, AKR1C2, AKT3, ALAS1, ALDH5A1, ALDOC, AMDHD2, AMIGO2, ANKRD10, ANKRD28, ANPEP,
ANXA4, APOLD1, AQP3, AQP9, ARAP2, ARCN1, ARHGAP29, ARHGEF2, ARPC1A, ASCL1, ASS1, ATF3, ATF4, ATP2A3, ATP2B2, ATP6V1D, ATXN1, AURKA, AURKB, B4GALT5, BEX3, BEX4, BHMT2, BIRC2, BIRC3,
BMAL1, BNIP3, BNIP3L, BRD2, BRD3OS, C2CD2L, CA12, CALM1, CALU, CAPRIN1, CASP2, CASP3, CBLB, CBS, CCDC85B, CCL20, CCN1, CCN2, CCN3, CCNA1, CCND1, CD163, CD200, CD24, CD9,
CD93, CDA, CDK1, CDK2AP1, CDK9, CDKN1A, CDKN1B, CDR2, CEACAM5, CEACAM6, CETN2, CGRRF1, CHGB, CHIC2, CKS2, CLDND1, CLEC2B, CLIC3, CLIC4, CLNS1A, CLPTM1, COL1A1, COL4A1, COL4A2, CP,
CREB3L2, CREM, CRIP1, CSGALNACT1, CSRP1, CTDSP2, CX3CL1, CX3CR1, CXADR, CXCL1, CXCL14, CXCL2, CXCL3, CXCL5, CXCL6, CXCL8, CYB561, DCN, DDIT3, DDX17, DDX3Y, DESI1, DHFR, DIAPH2, DLK1,
DMAC2L, DNAJB6, DNAJB9, DNM1L, DRAM1, DUSP14, DUSP5, DYRK3, EDN1, EFNA1, EFS, EGFR, EGLN3, EHD3, EID1, ELOVL5, EMP3, ENPP1, ERG, ERLIN2, EVI2A, F5, FAM162A, FBLN1, FBXO2,
FKBP3, FNDC3B, FOLR1, FOSB, FOXO4, FPGS, FSTL1, GAD1, GADD45B, GAL, GALNT14, GAS7, GBP2, GEM, GFPT2, GLS, GNAS, GNPDA1, GOLPH3L, GPM6B, GSTA4, GSTT1, GUCY1B1, GYS1, H1-2,
H2AC6, H2AZ1, H2BC12, H2BC12L, H2BC4, H2BC5, H2BC9, H3C10, HAMP, HAPLN1, HBEGF, HCAR3, HERC5, HERPUD1, HES1, HEY1, HIGD1A, HIVEP2, HLA-DQA1, HLA-E, HLA-F, HMGB2, HMGCS1, HMOX1, HNRNPA0,
HOXB2, HOXB6, HOXB7, HSD17B12, HSP90AA1, HSPA13, HSPA8, HSPB7, HYOU1, ICAM1, ID1, ID3, IER2, IFI16, IFIT1, IFITM1, IFITM2, IFRD1, IGFBP2, IGFBP3, IGFBP4, IGFBP6, IGFBP7, IGHD, IGKC,
IGKV4-1, IGL, IL15, IL32, IL6, IL6ST, INSIG1, IRF1, IRF2, ITGA4, ITPRID2, JAG2, KAZN, KBTBD2, KCNMA1, KCNN4, KDELR2, KHDC4, KHNYN, KIF18B, KIF2C, KLC1, KRT23, KRT7, KYNU,
LAMB1, LARP6, LBH, LCMT2, LIF, LTBP1, LTBP2, LYST, LYZ, MAFF, MALL, MAT2A, MBP, MCL1, MCTP1, MCUB, MFHAS1, MGLL, MICAL2, MIEF1, MKI67, MKKS, MME, MMP7, MRPS16,
MSRB1, MUC1, MYO1B, N4BP2L1, NAT1, NAV2, NCALD, NCOA3, NCOA6, NDUFAF3, NEK2, NETO2, NFKB1, NFKBIA, NIT2, NME4, NOL3, NPAS2, NPC1, NPY1R, NUSAP1, OBSL1, ORMDL2, OSBP, PCOLCE2,
PDE4D, PDE4DIP, PDGFRL, PDLIM5, PDP1, PDXK, PEG10, PFN2, PGK1, PGLS, PHACTR2, PHLDA1, PIGP, PIK3R1, PLAC8, PLAT, PLCL2, PLK1, PLSCR3, PLXNC1, PMP22, POLD4, POP5, POSTN, PPL,
PPM1H, PPP1R15A, PRDM2, PRKAR2B, PRKCA, PRKCH, PROM1, PRRC2C, PSIP1, PSMB8, PTGS1, PTGS2, PTPRO, PTTG1, QKI, RAB11FIP1, RAB4A, RAB9A, RAD23B, RALGDS, RAMP1, RARRES2, RASGRP1, RBFOX2, RBKS,
RBP1, RCAN1, REEP1, RELB, RET, RGS2, RHOB, RHOD, RMDN1, RNF114, RNMT, RPA3, RPL31, RPL39L, RRAGC, S100A11, S100A2, SAT1, SCG5, SCGB2A1, SEC24D, SELE, SELENOT, SEPTIN6, SERPINB9,
SFN, SFRP1, SGCE, SKP1, SLC19A2, SLC27A2, SLC2A5, SLC38A10, SLC39A14, SLC39A6, SLC3A2, SLC5A6, SLK, SLPI, SMAD3, SMYD2, SNHG14, SNRNP25, SOCS2, SOD2, SORD, SOX4, SOX9, SPAG4, SPDEF,
SPINK1, SPRY2, SRC, SRGN, ST3GAL6, STC1, STOM, STS, SURF1, SYBU, SYNCRIP, SYNE1, TAC1, TAF10, TAP1, TAPBP, TAX1BP3, TBC1D4, TBXA2R, TCTA, TENT5A, TFE3, TGIF1, TGOLN2, TIMM17B,
TM4SF1, TM7SF2, TMCC1, TMEM14A, TMEM47, TNFAIP2, TNFAIP3, TNFAIP6, TNFRSF10B, TNIK, TNIP1, TOP2A, TP53I3, TPD52L1, TPX2, TRAM1, TRIB3, TRIM2, TSPAN13, TSPAN6, TSPAN8, TSPYL4, TTC39A, TUBA1A, TUBB2A,
TUFT1, TXNDC9, TXNL4B, UBE2C, UCHL1, UGT2B17, VAMP5, VCAM1, VGLL1, VNN1, WIPI1, WSB1, ZBTB18, ZBTB38, ZFP36, ZHX2, ZNF43, ZNF91, ZSCAN18
